CPC014 SKB 24H-BRD-A20697603-10.0
Homo sapiens, Enrichr library LINCS L1000 Chem Pert

Set type: genes differentially expressed after treatment with a drug or compound
Resource: https://clue.io/

Up-regulated or higher (88):
ABO ANKRA2 ANKRD36BP2 ANO2 ANXA11 ATG4B ATP5F1D AURKA BBX BCAN BMP15 BMP7 BRAP BSPRY C6orf62 CACNA1B CALCA CAPN11 CARMIL1 CBL CCL25 CCNB1 CEACAM7 CENPC CHMP6
CNGB3 COL11A2 CREBL2 DBI DCTN5 DDX4 DECR1 DHFR DICER1 DIXDC1 DUSP1 DVL1 DYNC1LI1 ELAC2 EML3 FABP5 FAM53C FBXO21 FGA FNBP1 GADD45A GLRA3 GMPPA GRTP1 GUCA1B
GYG2 H2BC12 HFE HNRNPH2 HSP90B1 HSPH1 HTATSF1 HTR3B IGHM IQGAP1 KLHL21 KLHL26 LYRM1 MAP3K4 MAPKAPK5-AS1 NFE2L2 NOL3 NREP NUSAP1 PHGDH PKP3 POU5F1P4 PPWD1 PSMC6 PTK2B
PXDC1 RER1 RHOV SH3BP5 SLC25A14 SPEN SQOR TIMP2 TKFC TOMM70 UBE3B ZBTB35 ZNF586

Down-regulated or lower (226):
RADX, ZNF813, IFNW1, LILRB2, NET1, CTNNA1, CNOT8, ALG12, GRB10, ADAM17, CMPK1, ABCC8, BAD, TCF3, ATP6V0A4, ATG4A, CR1, CEACAM7, KLK2, AKR1C3, ATMIN, P2RY14, GRM5, ITGBL1, AJAP1,
MAPKBP1, FERMT2, CCZ1, RBCK1, ITSN2, GAD2, ITGAE, ADH5, CLN5, EYA2, SRC, BCR, CHRNG, SYNRG, EFNA4, NOAZFP, PECR, NRTN, NRSN2, LCOR, FFAR2, CARD10, DECR2, CAND2, GNB1,
FER, CHIC2, BLCAP, CLIC4, ARHGEF16, EPB41L4B, GAL, LGR4, EGFR, NRXN3, CD4, OXSM, BLOC1S1, H3C3, IGFALS, NR2F6, NUP98, PYGL, FNDC4, CCL8, FH, GABRR2, IFT122, NFATC4, CDC16,
CCDC91, PPP2R5D, COCH, COLGALT2, CPSF7, BATF3, CDH6, AFM, ABCF2, FRMPD4, LSM12, CRYZ, DENND3, NPHS2, NUDT18, ISG20, ADRB2, TMED10, GBE1, KIFBP, ARHGAP33, LINC01565, HOXC10, CD55, CLN3,
CCDC30, CFLAR, KBTBD11, DPT, DAB2, KAT8, DRD1, CHD8, PPFIBP2, ASB4, POP4, KDM6A, CNOT3, KIR2DL2, SLITRK2, HR44, NCKAP1, CDKL3, PTK2, CCL18, MLL4, DGCR6L, ATG3, GYS1, HAX1,
CRK, MPC1, COPE, TESK1, AK2, NPHS1, HK1, CASP2, AKT1, BCLAF1, ADM, NRP1, CNOT7, PPIA, COPZ1, IDH3G, ADO, ETAA1, DTX2, CMA1, JAK2, PIGB, ATXN7L1, IKBKB, P2RY2,
MRPS16, IFI44L, KDELR3, EBP, DDAH1, TEAD3, ALCAM, CD207, CPNE3, CCDC81, PLEKHH3, HBB, ANK2, NRG1, PPP1CA, CRYGB, EPOR, CHRNA4, SHC1, ETF1, EGOT, HESX1, ODAD2, JMJD7, FTSJ1,
GDPD5, CACNB1, ABCC6, ATXN3, IDH2, CDKN2D, PTGER3, INHBE, KYAT3, TRIM13, AQP4, COIL, ATP6V0C, FN3K, ANGEL2, IL22RA1, C1RL, LSM5, COMT, ERBB2, CHL1, IDH3A, CEP97, KDSR, NRXN2,
CD52, KCNH6, ATP6V0A2, CD58, GPR85, CD47, CD63, FTH1P5, ATP8A1, PLK1, CDC45, CELF2, LMF2, H2BC5, PSMG1, CD7, ABI2, COL9A3, MEAK7, WSB1, IQGAP1, ZNF816, NAV2, HNRNPD, AP2B1,
ATP2B1
